CPC006 VCAP 24H-pi 103 hydrochloride-11.1
Homo sapiens, Enrichr library LINCS L1000 Chem Pert

Set type: genes differentially expressed after treatment with a drug or compound
Resource: https://clue.io/

Up-regulated or higher (70):
XK, TCF12, IGHM, FERMT2, ARHGEF3, MIA2, ADCY3, KCNJ5, TBC1D1, PWP1, RPA1, CLU, KLHL20, DGCR6L, ALOX5AP, ULK2, ZNF468, ZXDB, CDC14A, TNFAIP8, LOXL2, CYP2R1, GCLC, CFAP68, COPZ1,
CSNK1A1, CD8B, HSPG2, ALDH1L1, ENSA, NR3C1, CEP68, LMO4, AKAP13, TCP11L1, GPHN, INF2, UCP3, TAX1BP1, SFRP1, NPBWR2, ZWILCH, CCNA2, ALG12, ADCYAP1, PIGF, BABAM2, GJD2, DNMT1, DPYSL4,
LZTS1, OAS2, HIC2, EPS15, GNG13, EPS8, ADCK2, PMP22, SYNRG, NR3C2, ZWINT, CLEC16A, IFNW1, ACSL1, ETAA1, DSG2, NRXN2, NR4A3, EPHX2, CFH

Down-regulated or lower (122):
ABHD2, ABHD5, ACOT13, ACSL3, ACTB, ADAM5, ADCY1, ADGRE3, ADRB2, AMD1, AMH, ANKRD36BP2, ANXA11, ANXA2, AP4S1, APAF1, APP, ARAP3, ARL1, ARMC8, ARSB, ASB1, ASNS, ATP5MJ, ATP8B4,
ATRN, BABAM2, BAD, BCL6, BOP1, BTN3A1, C2CD2, CCND2, CD47, CD84, CD86, CDC14A, CDC16, CDH18, CDKL5, CES3, CHIC2, CHMP6, CIAO3, CIB2, CLASP2, CLDN9, CLXN, CNIH1, CNOT4,
COA1, COASY, COL4A6, COL5A1, COX5B, CYP2D6, DAXX, DDOST, DDX5, DEGS1, DNAJC4, DOK4, DUSP3, EED, EGFR, EIF3H, ELMO1, ESRRA, EXOSC5, FBXL18, FERMT2, FLJ11292, FOLH1, FUT2, GABPB1,
GABRG2, GATA3, GFI1B, GK, GNB3, GPX7, GRK3, GTF2A1, GUCA2B, GUCY1A2, H2AC6, H2AC8, H2AZ2, H2BC5, HLA-DMA, HNRNPC, HROB, IL1B, ITGB5, KIFBP, LAGE3, LYRM1, MYL9, NR4A2, ODR4,
OPLAH, OXCT1, P4HA2, PIP4K2B, PSME2, RBM15B, RPN1, RTL10, SACK1E, SMC4, SNCA, SPINK2, STAT5B, TARBP1, TGFBR2, TIMM17B, TJP1, TLE1, TPM1, TRAM2, ZNF821, ZNF862
